Set: AB-73-ZX03_10uM
Species: Homo sapiens
Database: Harmonizome dataset NIBR DRUG-seq U2OS MoA Box Gene Expression Profiles
Description: Dose=10uM, N-[(1R,3R)-3-[2-(3-chlorophenyl)ethynyl]-3-hydroxycyclohexyl]pyridine-3-carboxamide, mgluR5 Antagonists targeting GRM5 (Novartis, 66869370)
Link: https://pubchem.ncbi.nlm.nih.gov/compound/66869370
Set type: drug perturbation
Association: gene-drug perturbation associations by differential expression of gene following drug perturbation
Measurement: gene expression by RNA-seq

Increased expression (53):
KISS1 TGM2 ATP6V0B HMGA1 MYL2 LSM7 MFSD2B SAA2 HDAC5 RPL18A RPS9 ID3 SSR4 NNMT RHOG TIMP1 ALPL MMP9 RPS10-NUDT3 RPL23 MVP RPL28 NCAM2 MFAP5 IFITM3
KRT18 SYTL3 CTSB APRT APOBEC3B DNAJC8 TSPAN4 HSPB1 MYL6 FAU SCARA3 PHC2 HRNR AP2S1 ITGB5 CD63 SCO2 MT2A GMPR KCNMA1 TM4SF1 FXYD5 NDUFA11 GUK1 PTP4A3
SPHK1 LGR4 ARPC1B

Decreased expression (49):
KRT75, CNN1, SNAPC1, S100A10, STRA6, NPPB, FTL, MAFA, POTEF, CLU, GSTM4, WBP11, MAEA, STEAP3, ELAVL1, NF2, NGDN, HSPA1A, ALG1, TPM1, KDM3B, GLIPR2, MED9, SCLY, NCF2,
MRPL41, DDX19B, KRT34, GGA2, TINAGL1, MAGED1, MAGEA8, METRNL, TXNL1, ACOT9, RPF1, RWDD1, AGPAT5, ESYT1, HMGN2, EIF2D, OXCT1, MCAM, MND1, EDN2, MSL1, ACLY, FSCN1, CYB5A
